Organism: Homo sapiens
Source: Harmonizome dataset NIBR DRUG-seq U2OS MoA Box Gene Expression Profiles
Set type: drug perturbation
Association: gene-drug perturbation associations by differential expression of gene following drug perturbation
Measurement: gene expression by RNA-seq

Increased expression (1):
- RPS29 (ribosomal protein S29)

Decreased expression (8):
- MAFK (MAF bZIP transcription factor K)
- PIGU (phosphatidylinositol glycan anchor biosynthesis class U)
- MMS19 (MMS19 cytosolic iron-sulfur assembly component)
- TMEM134 (transmembrane protein 134)
- MAF1 (MAF1 negative regulator of RNA polymerase III)
- HOXB3 (homeobox B3)
- CLCC1 (chloride channel CLIC like 1)
- KLF6 (KLF transcription factor 6)

Gene list: BB-63-AW70_0.01uM
Dose=0.01uM, 9-Chloro-2-(furan-2-yl)-[1,2,4]triazolo[1,5-c]quinazolin-5-amine, Adenosine Receptor Antagonists targeting ADORA1, ADORA2A, ADORA2B, ADORA3 (Novartis, 2690)
Link: https://pubchem.ncbi.nlm.nih.gov/compound/2690
